Organism: Homo sapiens
Source: Enrichr library LINCS L1000 Chem Pert
Set type: genes differentially expressed after treatment with a drug or compound
Resource: https://clue.io/

Up-regulated or higher (14):
ABCA6, ARHGAP28, ARPP19, CA12, CENPM, CIB2, CPNE3, DSG2, IGF2BP2, KIF5C, NIPSNAP1, NOTCH1, PLXND1, WDR26

Down-regulated or lower (17):
- CD40 (CD40 molecule)
- STK17A (serine/threonine kinase 17a)
- EPS8L2 (EPS8 signaling adaptor L2)
- HNF4A (hepatocyte nuclear factor 4 alpha)
- ZNF493 (zinc finger protein 493)
- NOX4 (NADPH oxidase 4)
- RACGAP1 (Rac GTPase activating protein 1)
- XIST (X inactive specific transcript)
- SMARCA5 (SNF2 related chromatin remodeling ATPase 5)
- KDM3A (lysine demethylase 3A)
- PCSK2 (proprotein convertase subtilisin/kexin type 2)
- BABAM2 (BRISC and BRCA1 A complex member 2)
- NR2E3 (nuclear receptor subfamily 2 group E member 3)
- NRIP2 (nuclear receptor interacting protein 2)
- NRIP3 (nuclear receptor interacting protein 3)
- DTNA (dystrobrevin alpha)
- HAVCR1 (hepatitis A virus cellular receptor 1)

Gene set: CPC008 VCAP 6H-kuc104253 kuc104253n-10.0
